Organism: Homo sapiens
Source: Enrichr library LINCS L1000 Chem Pert
Set type: genes differentially expressed after treatment with a drug or compound
Resource: https://clue.io/

Up-regulated or higher (211):
ACADL, ACOX3, ACTN2, ADD3, ADH5, AIRIM, AKAP1, AKAP10, AKR1C2, ALAD, ALAS1, ALDH1A3, ALDH1B1, ALDH7A1, ALOXE3, ANGEL2, ANGPTL2, ANGPTL4, ANKMY2, ANKRA2, ANXA11, ANXA2, ANXA7, AOC3, APAF1,
APBA1, APBB2, APOE, ARHGAP11A, ARHGAP28, ARIH1, ARL4C, ARPP19, ASCC3, ASIP, ASS1, ATF4, ATF7IP, ATP6V0A2, AURKB, BABAM2, BAP1, BAX, BCL7C, BEST2, BICC1, BIRC2, BMP10, BNIP3, C11orf71,
C1orf35, C1QTNF1, C9ORF38, C9orf40, CA12, CA14, CA5BP1, CACNA1D, CACNA1F, CALCRL, CALM1, CAPN9, CAPZB, CASQ2, CAT, CBLL1, CCDC144A, CCDC59, CCKBR, CCN1, CCNA1, CCNA2, CCND2, CCR1, CD200,
CD3E, CDC16, CDC20, CDKN2A, CEP68, CFH, CHIT1, CLDN15, CLEC16A, CLU, CMPK1, COCH, COL18A1, COL1A1, COPE, COPS8, CPN2, CPNE3, CPNE6, CREG1, CRH, CRISP1, CTBP1, CTNNA1, CTSS,
CUL4A, CUL4B, CXCL3, CYP51A1, DAPK1, DDX42, DDX52, DECR2, DGCR8, DHRS12, DLGAP2, DLK2, DMTN, DMWD, DNAH3, DNASE1L3, DNMT3L, DRD1, DST, DUSP1, EDA, EDEM3, EEF1E1, ELK1, EMG1,
ENSA, EPOR, ETV2, EXOC7, FAM182B, FBXL14, FBXO24, FGF23, FGF8, FHOD3, FOSL2, FOXN3, FOXO4, FSHB, FYN, GAB2, GADD45A, GHR, GLI2, GNAI2, GNAI3, GRK6, GRM1, GRN, GTF2H3,
H2AX, HADHB, HFE, HLA-C, HLA-F-AS1, HMOX2, HS2ST1, HSPH1, IFT81, IGHM, IKBKB, IMP4, ISOC1, ITFG1, KIAA0753, KIT, LAMA3, MACROH2A1, MAP3K4, MCOLN1, MELK, MIA2, MZF1, NOTCH1, NPY,
NSG2, PAX8, PCK2, PLAAT2, PLPBP, PLS1, PLXNA1, POGLUT2, PPIG, PRCP, PROS1, PTPN12, PTPRF, RAB3GAP2, RELB, REX1BD, RIPOR1, RMC1, SDHAF3, SLC14A2, SLC17A7, SLC75A1, STIMATE, STK10, TAF7L,
TAF9B, TEDC2, TEF, TRIM13, TRIM2, VCAM1, VWA7, ZNF451, ZNF586, ZNF862, ZNF91

Down-regulated or lower (153):
AASDHPPT ACKR1 ACTR2 ACTR5 ADAM11 ADM AGER AK4 AKR1C1 ALX3 AMD1 ARHGAP25 ASGR1 ASMT ATP6V1E1 AURKA BAHCC1 BAZ2A BEX4 BIN1 BMP4 BMP7 BRD3 CASP3 CBS
CCNB2 CCNH CD6 CDC42EP2 CDK5RAP3 CDKN1C CDX1 CEP43 CEP57 CHD3 CHL1 CISD1 CLIC3 CMKLR1 COA1 CRHR2 CRIM1 CROCC CSPG5 CTRB2 CUL9 CYTH1 DAXX DCAF8 DCLK2
DDX28 DLGAP4 DMAC2L DMXL2 DNAJC4 DPH5 DPP4 DPP6 DSCC1 EDA EIF2AK1 EPHA3 EPHA4 EVI2B EXOSC2 EXOSC4 FAM149B1 FAM153A FBN1 FBXL5 FBXO28 FBXO42 FGA FGFR2 FHL1
FHL2 FKBP1A FKBP8 FXYD7 G3BP1 GABRA4 GABRR2 GAL GDI2 GJB3 GNG11 GOLPH3 GOSR2 GPR137 GSTM3 GUF1 HFE HILPDA HINT1 HIP1R HR44 HROB HS6ST1 HSD17B11 IDH2
IFNA2 IL15 IL16 JMJD6 KCNA6 KCND3 KHDC4 KRT4 LILRB3 LIPA LOC100170939 LPGAT1 METRN METTL4 MNAT1 MST1R NIPSNAP1 NOC2L NOS3 NPR2 NPRL2 NRAS NRP2 NUS1P3 NUSAP1
OR7C1 PPM1H PRR15L RABEPK RAC2 RBM6 RECK RFC2 RPAP1 RPN1 RUVBL1 SH3BP5 SMNDC1 SPTAN1 STAT5B TCERG1 TMCO1 TRIO TRMT5 TUBB6 UBE2L6 USP14 VAV3 ZNF148 ZNF232
ZNF783 ZNHIT2 ZSCAN12

Gene list: CPC006 HT29 6H-vorinostat-10.0
